Organism: Homo sapiens
Source: Harmonizome dataset LINCS L1000 CMAP CRISPR Knockout Consensus Signatures
Set type: gene perturbation
Association: gene-gene associations by differential expression of gene A following perturbation of gene B
Measurement: gene expression by L1000 assay

Increased expression (250):
IFIT1 TNFSF10 RGCC IFI27 CXCL1 IFI44L IFI44 CITED2 GJA1 RB1 PDZK1IP1 RCBTB2 TLR4 S100A7 ZBTB35 ISG15 KLK10 TUBB2A AKR1B10 IVNS1ABP NOTCH3 CAMK2N1 KLK6 APOBEC3A CXCL8
ADM GRB7 USP18 NFKBIE NPR3 DEFB1 H2AC6 CRYAB CHMP5 GALNT14 BLTP2 CRIP1 S100A9 OXA1L NMD3 MX1 TSC22D3 SLC25A46 NREP UQCRC2 IFIT3 S100A2 TFPI SKIC8 ZNF277
ATF3 SLC4A1 BPHL CA2 RGS10 RSL1D1 MMP12 MCL1 RIOK3 KLF4 MAL TMEM100 CCNB1IP1 DHRS9 DNAJB9 BHMT WNT5A COXFA4L2 BBOX1 CAV2 BIRC3 PIP5K1A COG7 SERPINB2 CYP3A5
PRSS21 BACH1 SPRR2B BCL2A1 ST13 PTP4A1 FXYD2 GBA3 MTARC2 PTBP2 COG5 MEF2A DMTF1 ELL2 SRP72 HERC6 FOXC1 SCEL FOSB IPO7 FN1 RSAD2 COPS2 CXCL10 IKBKE
ATAD2 KYNU H2BC5 CCL17 KLF9 GATM BST2 TARBP1 CST6 CALML3 LY75 DDX60 SLC2A5 KLK8 BID KRT17 OAS2 OASL NOX4 H2AC25 TNFAIP1 RAB4A TBX2 MMP8 TNFAIP2
CXCL2 CREG1 EFHD1 HSD11B2 SPINK2 TSC22D1 FMO1 AQP3 CSTA PALLD ALDOB STAT1 PRKAA1 MATR3 USP32P2 LAMP3 SAMD9 MPHOSPH8 FLNA GASK1B APOBEC3B TPM4 ADPRM ARHGEF28 CAPRIN1
CALD1 FCER1A BPGM H1-2 CSRP3 RNASE3 IFIH1 HMGCS1 NDFIP1 SET GUCY1B1 UBASH3A KMO OGA PAICS RANBP9 SNRK DLEU1 ATXN10 RAB1A CLCA4 CFLAR MSMO1 HOXB7 VNN1
KLK7 B3GNT2 TACSTD2 NFIL3 MYO1B ANTXR1 TNC SNHG32 PI3 MYOF TSPAN6 LCN2 UBE2E1 ABI1 PLVAP CLIP1 ZNF586 HIRA IER2 GULP1 ATP6V1B2 IGBP1 CASP7 CHST1 IGFBP5
TOMM20 ATG5 SLC17A1 RCHY1 RIGI STOM WFDC1 CGRRF1 ATP10D YIPF5 JUNB OGFRL1 MAT2B SMAD6 JAG1 PPP6C SH3GLB1 STRA6 BCL2L13 MNDA ZEB1 GLUD2 SNCAIP CUBN ACP3
CD34 COX7A2L MRPS31 AK2 IFT20 HOPX CYP1A1 ZMYM2 COPS4 GPI ASMTL MSRB2 PCLAF RBMS2 CREB3L2 GDI2 MICA SLC1A1 TBL1XR1 CDCA4 EXT1 EDN1 EFEMP1 PHLDA2 NAB1

Decreased expression (249):
AGR2 GNAS SFRP4 LGR5 SCGB1D2 CXCL12 SRPX KRT19 DLK1 SFRP1 PCP4 SCGB2A1 HYOU1 PTN STK10 TLCD3A ELAPOR1 TSPAN13 SERPINF1 CRISPLD2 DCN ESR1 MCUB PDGFRL APOD
FBLN1 OGN XYLT1 SCGB2A2 CYP4B1 CDC20 LRPAP1 PDIA4 ADI1 LAMP1 CHI3L1 IRAK1 TFF3 ASPN THBS4 PSMD2 MFAP5 TPSAB1 ATP1A2 SLC39A8 RTN1 PTGIS C3 PTPRN2 GUSB
PLLP MAGED1 TIMP1 GOLGA8A OLFM4 PLEKHB1 SLC38A1 ZNF423 TSPYL5 REEP1 MAN2A1 KRT18 MT1M ANKRD11 CCDC92 MYH11 CLGN AZGP1 ZCCHC24 MBL2 SYNM PEG3 SV2C UCP2 CD320
ALDH1A1 CHD7 TSPAN4 PLAAT1 CACNA2D2 BHLHE41 DHRS2 MMP2 MLPH EGFL6 SH3BGRL3 ERBB2 SCUBE2 EPCAM CTSK MDK DPY19L1 AMIGO2 COL14A1 ICMT PRKCZ SORBS1 COL16A1 LSM5 EML3
TTC39A TBC1D16 ACSL5 QPCT TFF1 TIMM17B ATP1B3 SPINK1 GPC3 PLPP2 PIK3R1 HEXB MANSC1 CCL19 YTHDF1 MFAP3L CCL21 PABPC4 PIP TESC MXRA7 ELN CFD C2CD5 LRIG1
TGFBR3 PPIB C1R SEMA5A FAM50A TAC1 NLGN4X TNNC1 ATP5ME ABCA8 LYZ DIPK1A MSLN OLFML3 MYO5C CTBP1 HLA-DPA1 HMGN3 BCAP31 ENTPD6 RAP1GAP ASRGL1 ATP6V0E2 FBN2 DPT
MARCKSL1 FBLN2 HSD17B11 STK26 BRD2 WDR45 CTSZ FEZ1 STK25 USP22 DPYSL2 ANO1 ACKR1 FAM169A S100P CD163 CYBA MAEA ELAC2 ESYT1 H2AX TFPI2 EPB41L4B PRDX4 APLP2
CPM TOMM34 AUTS2 LAMA2 ABAT GAS7 ANKRD10 FXYD1 ID1 AK1 ADIPOQ DYNLRB1 SOX17 TMT1A TPPP3 DACH1 ZMYND8 PROM1 MPPED2 ACADVL CST3 NUDC SKIC2 GRIA2 ADIRF
TSPO PXDN NPTX2 NCAM1 GOLM1 GPR17 PLIN2 HNRNPM RBPJ FMO2 CSRP1 PIGT SERPINA1 DCLK1 PENK RRBP1 CLCN7 ADRM1 DEPTOR NKX2-2 MEOX2 ITPR3 CDKN1B APMAP CDO1
DUSP4 HMGB3 CXCR4 GAS6 CD63 TMSB15A TCN1 MPRIP TMEM45A EPHX1 SLIT2 C2 AFP LDOC1 TIMM13 NPC2 PSMA7 S100B SYNE1 CDH1 AP3D1 CFB THYN1 LAMP5

Set: PMCH
pro-melanin-concentrating hormone. The melanin-concentrating hormone (MCH) is a cyclic neuropeptide isolated initially from salmon pituitary gland and later from rat hypothalamus. In mammals, MCH perikarya are confined largely to the lateral hypothalamus and zona incerta area with extensive neuronal projections throughout the brain, including the neurohypophysis. The anatomic distribution suggests a neurotransmitter or neuromodulator role for MCH in a broad array of neuronal functions directed toward the regulation of goal-directed behavior, such as food intake, and general arousal. MCH and 2 other putative neuropeptides, NEI and NGE, are encoded by the same precursor and appear colocalized in nerve cells and in many instances within the projections. The precursor is designated pro-melanin-concentrating hormone (PMCH) (summary by Nahon et al., 1992 [PubMed 1572663]).[supplied by OMIM, Jan 2011] (NCBI Entrez Gene Database, 5367)
Link: https://ncbi.nlm.nih.gov/gene/5367
